Gene list: amantadine-3280
Species: Homo sapiens
Database: Harmonizome dataset CMAP Signatures of Differentially Expressed Genes for Small Molecules
Set type: small molecule perturbation
Association: gene-small molecule associations by differential expression of gene following small molecule perturbation
Measurement: gene expression by microarray

Increased expression (97):
- AAMDC (adipogenesis associated Mth938 domain containing)
- ACVR1B (activin A receptor type 1B)
- ALDH1L1 (aldehyde dehydrogenase 1 family member L1)
- ALKBH4 (alkB homolog 4, lysine demethylase)
- ALPK1 (alpha kinase 1)
- AMH (anti-Mullerian hormone)
- ANGEL2 (angel homolog 2)
- ANKRD13C-DT (ANKRD13C divergent transcript)
- APOM (apolipoprotein M)
- ASPH (aspartate beta-hydroxylase)
- ATP6V0A1 (ATPase H+ transporting V0 subunit a1)
- B9D1 (B9 domain containing 1)
- BORCS6 (BLOC-1 related complex subunit 6)
- C10orf95 (chromosome 10 open reading frame 95)
- C14orf93 (chromosome 14 open reading frame 93)
- CAMK1D (calcium/calmodulin dependent protein kinase ID)
- CCNG2 (cyclin G2)
- CDC25A (cell division cycle 25A)
- CDC25C (cell division cycle 25C)
- CEP250 (centrosomal protein 250)
- CHKB (choline kinase beta)
- COL11A2 (collagen type XI alpha 2 chain)
- COL9A3 (collagen type IX alpha 3 chain)
- CRIP1 (cysteine rich protein 1)
- CTNS (cystinosin, lysosomal cystine transporter)
- DGCR8 (DGCR8 microprocessor complex subunit)
- DNAJC4 (DnaJ heat shock protein family (Hsp40) member C4)
- DPY19L1P1 (DPY19L1 pseudogene 1)
- DSC2 (desmocollin 2)
- ECE1 (endothelin converting enzyme 1)
- ELP1 (elongator acetyltransferase complex subunit 1)
- ETAA1 (ETAA1 activator of ATR kinase)
- FBXL15 (F-box and leucine rich repeat protein 15)
- FH (fumarate hydratase)
- FLT4 (fms related receptor tyrosine kinase 4)
- FZD8 (frizzled class receptor 8)
- GABRB2 (gamma-aminobutyric acid type A receptor subunit beta2)
- GLG1 (golgi glycoprotein 1)
- GPR20 (G protein-coupled receptor 20)
- H1-10 (H1.10 linker histone)
- HIVEP3 (HIVEP zinc finger 3)
- HPS4 (HPS4 biogenesis of lysosomal organelles complex 3 subunit 2)
- IL17RC (interleukin 17 receptor C)
- IRF2BP1 (interferon regulatory factor 2 binding protein 1)
- JHY (junctional cadherin complex regulator)
- JUN (Jun proto-oncogene, AP-1 transcription factor subunit)
- LINC03124 (long independently transcribed non-coding RNA 3124)
- LSM4 (LSM4 homolog, U6 small nuclear RNA and mRNA degradation associated)
- LTBP4 (latent transforming growth factor beta binding protein 4)
- MIA2 (MIA SH3 domain ER export factor 2)
- MMP14 (matrix metallopeptidase 14)
- MUC3B (mucin 3B, cell surface associated)
- NEDD4L (NEDD4 like E3 ubiquitin protein ligase)
- NOTCH4 (notch receptor 4)
- NRTN (neurturin)
- NUMA1 (nuclear mitotic apparatus protein 1)
- NXPE3 (neurexophilin and PC-esterase domain family member 3)
- OGDHL (oxoglutarate dehydrogenase L)
- PAIP2B (poly(A) binding protein interacting protein 2B)
- PBXIP1 (PBX homeobox interacting protein 1)
- PCDHB13 (protocadherin beta 13)
- PCDHB3 (protocadherin beta 3)
- PLCD1 (phospholipase C delta 1)
- PMS2P2 (PMS1 homolog 2, mismatch repair system component pseudogene 2)
- PNPLA6 (patatin like domain 6, lysophospholipase)
- POMT2 (protein O-mannosyltransferase 2)
- RALGPS1 (Ral GEF with PH domain and SH3 binding motif 1)
- RBP4 (retinol binding protein 4)
- RIMS3 (regulating synaptic membrane exocytosis 3)
- RMND5A (required for meiotic nuclear division 5 homolog A)
- RNF39 (ring finger protein 39)
- SIRT5 (sirtuin 5)
- SLC25A23 (solute carrier family 25 member 23)
- SPHK2 (sphingosine kinase 2)
- ST3GAL2 (ST3 beta-galactoside alpha-2,3-sialyltransferase 2)
- SUGP1 (SURP and G-patch domain containing 1)
- SYT12 (synaptotagmin 12)
- TAGLN2 (transgelin 2)
- TFPI (tissue factor pathway inhibitor)
- TIMELESS (timeless circadian regulator)
- TM4SF4 (transmembrane 4 L six family member 4)
- TM4SF5 (transmembrane 4 L six family member 5)
- TMEM120B (transmembrane protein 120B)
- TNFRSF10C (TNF receptor superfamily member 10c)
- TNFRSF25 (TNF receptor superfamily member 25)
- TOP3B (DNA topoisomerase III beta)
- TTLL1 (TTL family tubulin polyglutamylase complex subunit L1)
- TWF2 (twinfilin actin binding protein 2)
- UBXN6 (UBX domain protein 6)
- VASP (vasodilator stimulated phosphoprotein)
- VPS50 (VPS50 subunit of EARP/GARPII complex)
- VWA5A (von Willebrand factor A domain containing 5A)
- WBP2 (WW domain binding protein 2)
- WDR1 (WD repeat domain 1)
- ZNF304 (zinc finger protein 304)
- ZNF506 (zinc finger protein 506)
- ZNF696 (zinc finger protein 696)

Decreased expression (97):
A4GALT, ACTL8, ADGRG2, AGMAT, APOD, ARHGDIB, ATAD5, B3GNT3, CAMKMT, CCDC121, CDC42EP1, CDKN2AIP, CHAC1, CLCN6, CSF1R, CWF19L1, DCAF4, DGKE, DOC2A, DUSP8, DVL1, EHHADH, EMID1, ERN2, EXD3,
FAM204A, FBXW4P1, FBXW7, FCHSD2, FERRY3, FUT4, GALNT12, GHR, GIT1, GPR27, HMOX1, IFRD1, KLF3, KLK5, LINS1, LMBR1L, LMNB1, LYPLA2P1, MDN1, MGC12488, MPP3, MRPS18C, MUM1, NECTIN3, NFKBIL1,
NPIPB15, NPTX1, OR12D2, OR7E47P, OSMR, PGBD5, PGR, PIP5K1C, PLEKHF1, PPT2, PRAMEF11, PRPF39, PTCD1, RAB3D, RASAL1, RASSF1, RNF31, RP2, RSPH14, SAYSD1, SDC3, SERTAD3, SLC25A28, SLC2A6, SLC52A1,
SND1-IT1, SPACA9, SPIDR, SPOUT1, SPRY2, TDRD1, TMA16, TMEM209, TNFSF9, TRABD, TRAIP, TRAPPC11, TUBA3C, UNC93B1, URB2, USB1, WLS, XAB2, ZBTB48, ZBTB6, ZNF480, ZNF778
